Gene set: CPC002 HA1E 24H-camptothecin-10.0
Species: Homo sapiens
Database: Enrichr library LINCS L1000 Chem Pert
Set type: genes differentially expressed after treatment with a drug or compound
Resource: https://clue.io/

Up-regulated or higher (232):
IL16, PDE4DIP, GAPDH, CPOX, RBMX, PRPF18, ABCA6, ENTPD4, XYLB, CHMP6, ITSN1, KBTBD2, RPS6KA1, NSUN5P1, CASC3, LILRA2, STK39, CYP1A2, GMDS, DPM2, LOC440434, ASB4, PLEKHH3, ZSCAN32, DDX31,
IL21R, KIF18B, ATP5MJ, ARMC6, ACD, KCNMA1, IDUA, DNAI2, ABCA1, FAH, ADAP1, CAPN3, ZNF329, RTN3, NR0B2, NFATC3, AURKA, FBXO24, ELAVL2, CCDC106, RAB3GAP1, BHLHE40, DDIT4, ATG9A, AMPH,
HDAC6, GSTA3, HUNK, NSUN5, SLC25A46, GJB3, DDB1, KAT8, MYO1F, CLCNKB, NR1H2, IL12A, FN1, ALOX5AP, ABCA5, FRS2, ATP2B2, TAX1BP1, ITPK1, OAT, CDC14B, GSAP, UBQLN2, NOP14-AS1, PCNA,
CHMP4A, WSB1, PDLIM4, IGLV6-57, WASHC3, CAMK2G, APOE, UBE2C, PPP1CA, RFPL3, MOG, DGCR6L, P2RY14, SYK, KRT5, ENPP1, ACAD8, KDM4A, TRIM13, ATF1, CCDC177, CLN3, NTRK2, HUS1, ITCH,
P2RY13, FKBP4, C6orf62, ITGAE, KIRREL1, IGKC, ATXN10, CASKIN2, CRX, IPO7, DNASE1L2, AZGP1P1, CFH, AFF1, ARHGAP28, ARID4B, ADAMTS7, CACNA1I, IGHMBP2, AOX1, CLASP2, CLDND1, LOC440792, TBC1D1, HMBS,
ELOVL6, SIGLEC8, CCHCR1, ZBTB24, EIF4E2, HEBP1, ART1, DDB2, DCTD, ITGA2B, KAZALD1, PRNP, LOC145678, GDF10, OR2B2, ADCYAP1, CNOT1, CAPZA2, MAPRE3, NPRL3, ARPC2, NRF1, ALDOA, ENDOU, HSPG2,
ITGB4, CD40, AKT3, RAD50, ENC1, CA4, CFLAR, P4HTM, CNOT4, EPOR, ASXL2, LBR, KCND3, CA3, ALDH3A1, ZNF33B, LHX1, NUPR1, OCEL1, TCF12, ARSD, RASGRP3, POU4F2, SOS2, CRYGB,
F3, ABHD6, WWOX, NUP214, MAGOHB, TAF1A, KAZN, CLEC1B, ALDH9A1, DLEC1, EPRS1, MVP, NRXN2, EIF6, ABLIM1, HLTF, FHL1, HEXB, CREB3L1, LIG3, KDELR2, APEH, STOML2, ATP1B1, MAB21L1,
CARD8, HNRNPH3, CEP76, ESR1, HTR5A, PRL, CLEC10A, PRX, CNPPD1, AP2S1, FOXC2, DIPK2B, PKLR, CAPG, CCR9, ELP4, ADRA1A, TGM1, APMAP, HLF, GATA1, CTNNAL1, DAG1, INO80B, SERPINA6,
HLA-DRA, NDUFS3, LAMB1, ZWILCH, NT5C, NR4A3, IDH3A

Down-regulated or lower (161):
CDC14B, HSPB1, IGFBP2, COMP, CALM1, PHKG2, CRHR2, AP3S2, CSPG5, DHRS2, CYB5B, CCDC28B, DAXX, CYP1A1, CAPRIN1, CPS1, ADAMTS2, IFRD1, APC2, ARFIP2, MCUR1, ABCC6, CYP3A43, CKLF, ADCY2,
PPP1R17, ME2, FOXG1, ARMC9, CRHR1, AGBL2, PLA2G15, ZNF862, ARPC4, ABCC8, LAGE3, CD36, PLK1, CD84, AP3D1, NUP93, EVA1B, FGFR2, PXN, COL1A1, CDKN2D, THAP11, ALDH4A1, ILK, CHRNG,
DOCK5, ZNF10, ARHGAP35, COMMD4, GCAT, CEP85, DEPDC5, QTMAN, SNHG20, PRR5, ATP5PB, CSH1, BCL7B, RNH1, FAM107A, DDR1, RAB27A, ASPH, CYB5R1, EDN1, GPER1, ARHGAP1, WIPI1, PRKACA, APC,
CD28, BCLAF1, TMED10, RITA1, AMOT, CACNB1, CHRNA4, PPARD, AMBN, ZNF821, CALB2, SLC2A6, CYP2A6, CENPE, ALPK3, EID1, EEF1A2, RECK, CD55, PPARG, CXCL13, CHST7, CSGALNACT2, DEFB1, CUEDC1,
CTTN, ACHE, GFI1B, BTN3A1, ACSL5, DRG1, CAMK2B, FOXF1, ADGRF5, SPATA6L, RPN1, STXBP2, MAPKAPK5, DCK, BABAM2, GTPBP4, CAPNS1, ANPEP, CALD1, BCL2A1, TMCO1, SPDL1, BRD4, HROB, BBX,
GSTZ1, ALDH7A1, COL8A1, CREBBP, APEX1, GET1, CSNK1G1, CBFA2T2, CCR1, CXCR3, CPS1-IT1, HCG4, CAMSAP1, AGPAT1, ARPP19, EDDM3B, EIF3M, NET1, KIAA0753, BHMT, MUC1, C2, INTS15, CYB5R4, CIZ1,
H4C4, ALDH6A1, ADCY3, HMGCS1, ZC2HC1C, BUB1, ATP5MJ, AKT1, CLOCK, DBH, CTSS
